Organism: Homo sapiens
Source: Enrichr library Diabetes Perturbations GEO 2022
Set type: genes differentially expressed in disease samples or models against controls
Resource: https://appyters.maayanlab.cloud/#/Gene_Expression_T2D_Signatures

Up-regulated or higher (211):
SCG5, NPTX2, ICAM5, EVA1C, BRSK1, KCTD16, SLC38A11, OLFML2A, SCN2A, PGR, NYNRIN, MUC21, EMB, TNFRSF11B, ADH7, ISL2, DLGAP1, ZNF385D, HTR2B, GUCY1A2, TMEM25, NT5E, TOR4A, CR1, C1QL3,
FAM167B, DACT1, HGF, RAB27B, IGFN1, EYA4, PBK, CNIH2, ANGPTL7, SIM2, MYOZ1, SNX32, PRSS12, THBS1, CSDC2, FOS, TSSK3, LSAMP, RGPD2, TFAP2C, LYPD6B, PPFIA2, OSCAR, PMEL, SERPINE2,
OGN, PDGFRL, NEK2, GREM1, GOLGA6L22, FOXF1, TBC1D3, EPHA1, KIT, PRDM16, TRIM14, PLEKHG5, PPP4R4, PTGS1, PTN, CSRP2, CALCR, FGL2, FAIM2, NPIPB9, GJD2, GPR3, UGT1A8, KLF2, TOX,
RGS7, SLC16A9, TNFSF15, RGPD3, IGF2, MAGEL2, SYT1, OLFML1, KRT80, NUDT10, KAZALD1, BRINP1, MFAP2, SFRP1, LRFN5, CPNE7, TM6SF2, DKK2, CD163L1, BCL11B, SGK1, MYH2, NTNG2, ACAN, FOXC2,
HHIP, RARRES2, OXTR, EGR1, DSC3, CDRT4, THSD4, POC1B-GALNT4, BDNF, SPATA31F1, SIX2, ZIC4, AMH, NTN5, MRAP2, TRPC6, SCN3A, CTAG2, SRGN, PCDHGC4, RASA4B, PCDH10, SERPINE3, RTL1, LGR5,
CTXN1, RTP4, RAB3B, SCN9A, CPNE5, P2RX5, PDZRN4, THSD7B, NPY2R, SYT14, PLXNA2, LTBP1, SLFNL1, TRIM6-TRIM34, OMD, SLC7A2, DLGAP5, KCNT2, ARHGEF28, CCDC68, ARAP2, CACNB4, TCF21, GJA3, TMEM200A,
NPIPA3, DTX3, CPXM2, ASPM, CLEC18B, PDE1A, RASSF7, FOXL2, MEX3B, F2RL2, KLF5, NR4A1, NRM, TRH, TMEM130, ARPC4-TTLL3, TMEM26, SAMD11, ADAM8, SCUBE3, SHANK3, FGF10, CA8, CFHR3, PLCB4,
FOXO6, PTGER1, ADGRD1, NXPH3, CHRM2, SHF, COL7A1, EDN1, ERG, ADAMTS14, MCF2, EPHA5, ITM2A, IQCJ-SCHIP1, TMPRSS9, CAMK2N1, NYAP1, ISG20, NOG, STEAP4, MKX, RSPO1, ACTC1, RXFP2, TUFT1,
NRXN3, LINGO2, ARHGEF25, SEL1L3, CFAP126, SULF1, ZG16B, NUTM2E, PSORS1C1, SUMO4, P2RY8

Gene set: GSE156067 PCOS Day12 Hs SubcutAdipose
Study: GSE156067
